Organism: Homo sapiens
Source: Harmonizome dataset LINCS L1000 CMAP Signatures of Differentially Expressed Genes for Small Molecules
Set type: small molecule perturbation
Association: gene-small molecule associations by differential expression of gene following small molecule perturbation
Measurement: gene expression by L1000 assay

Increased expression (156):
1060P11.3, ADPRM, AHNAK2, ALG13, ANK2, ANKRD36B, ASAH1, ASNS, ATF4, ATIC, ATM, BACE2, BHLHE41, CAMK2N1, CANX, CAPN3, CAST, CBLB, CCL8, CCNB1IP1, CD24, CD44, CD55, CDK7, CEBPB,
CEMIP, CEP57, CHI3L1, CLGN, COL14A1, CSNK2A2, CTSK, DCLK1, DDIT3, DEPTOR, DPP4, DYRK3, EFHC1, EIF2D, EIF3D, EIF3H, EIF3M, EIF4B, FHL2, FMOD, FN1, FNTA, GATAD1, GDF15, GOLGA8A,
GOLGA8B, GPM6B, GPNMB, GRB7, GREM1, GSDMB, GSPT2, GUSBP3, H2AC6, HDAC9, HEBP1, HERC6, HEXA, HMGA1, HMGA2, IGBP1, IGF1R, IMPDH2, IPO7, IRS2, KARS1, KLHL21, KYNU, LEF1, LETMD1,
LGALS3, LINC00342, LOC100272216, LOX, LRPPRC, LXN, MAF, MAFF, MAGEA3, MAGEA6, MAP2K5, MLPH, MX2, MXI1, MYC, NEAT1, NET1, NIBAN1, NOP53, NPC1, NPDC1, NPM1, NRN1, NT5E, NUPR1,
OARD1, OGT, PARP6, PCK2, PCLO, PGAP3, PLAU, PLCB4, POLR1D, PRSS23, PTGER4, PTPN2, PTPRO, PYGB, RAB29, RABGGTB, RARRES1, RBCK1, RGS10, RIOK3, RNMT, RPL22, RPL31, RPL36, RPL4,
RPS6KA2, RRAGD, RSL1D1, SEMA3C, SERPINE2, SH3YL1, SKIC3, SLC19A2, SLC25A38, SLC6A15, SLC7A1, SNAI2, SNHG32, SQSTM1, STX1A, TAF1D, TCEAL4, TCN1, TFAP2A, TFPI2, TGFBR3, TGIF1, TIMM9, TMEM63A, TPP1,
TRAPPC6A, TRMT1, URI1, XIST, ZFAND1, ZNF277

Decreased expression (132):
- LBR (lamin B receptor)
- LMNB1 (lamin B1)
- SCD (stearoyl-CoA desaturase)
- PFKFB3 (6-phosphofructo-2-kinase/fructose-2,6-biphosphatase 3)
- CIT (citron rho-interacting serine/threonine kinase)
- KIAA0232 (KIAA0232)
- CDK1 (cyclin dependent kinase 1)
- PSRC1 (proline and serine rich coiled-coil 1)
- GAS2L1 (growth arrest specific 2 like 1)
- CDA (cytidine deaminase)
- KIF4A (kinesin family member 4A)
- ASPM (assembly factor for spindle microtubules)
- SMCO4 (single-pass membrane protein with coiled-coil domains 4)
- CCND3 (cyclin D3)
- STMN1 (stathmin 1)
- CEP55 (centrosomal protein 55)
- ALDOC (aldolase, fructose-bisphosphate C)
- NUSAP1 (nucleolar and spindle associated protein 1)
- SLC16A3 (solute carrier family 16 member 3)
- NPTX2 (neuronal pentraxin 2)
- CDC25A (cell division cycle 25A)
- TBL1X (transducin beta like 1 X-linked)
- SNRNP25 (small nuclear ribonucleoprotein U11/U12 subunit 25)
- TMPO (thymopoietin)
- PXDN (peroxidasin)
- GINS2 (GINS complex subunit 2)
- MTERF3 (mitochondrial transcription termination factor 3)
- BIRC5 (baculoviral IAP repeat containing 5)
- E2F8 (E2F transcription factor 8)
- EPHX1 (epoxide hydrolase 1)
- RBX1 (ring-box 1)
- TUBB3 (tubulin beta 3 class III)
- PLK1 (polo like kinase 1)
- TACC1 (transforming acidic coiled-coil containing protein 1)
- DHCR24 (24-dehydrocholesterol reductase)
- LMO2 (LIM domain only 2)
- STK17A (serine/threonine kinase 17a)
- HMGB3 (high mobility group box 3)
- SEPHS1 (selenophosphate synthetase 1)
- CDKN1A (cyclin dependent kinase inhibitor 1A)
- KIF23 (kinesin family member 23)
- DNM1 (dynamin 1)
- KIF14 (kinesin family member 14)
- TK1 (thymidine kinase 1)
- NCAPH (non-SMC condensin I complex subunit H)
- CEMIP2 (cell migration inducing hyaluronidase 2)
- SELENOT (selenoprotein T)
- GTSE1 (G2 and S-phase expressed 1)
- MKI67 (marker of proliferation Ki-67)
- CDC6 (cell division cycle 6)
- PGAM1 (phosphoglycerate mutase 1)
- NCAPG2 (non-SMC condensin II complex subunit G2)
- CENPE (centromere protein E)
- NES (nestin)
- FGFR3 (fibroblast growth factor receptor 3)
- CCNA2 (cyclin A2)
- SNN (stannin)
- TACC3 (transforming acidic coiled-coil containing protein 3)
- DDX3Y (DEAD-box helicase 3 Y-linked)
- POLE2 (DNA polymerase epsilon 2, accessory subunit)
- TUBB4B (tubulin beta 4B class IVb)
- LAPTM5 (lysosomal protein transmembrane 5)
- SEL1L3 (SEL1L family member 3)
- MYBL2 (MYB proto-oncogene like 2)
- RAD54B (RAD54 homolog B)
- AK4 (adenylate kinase 4)
- TUBB (tubulin beta class I)
- CLU (clusterin)
- ESPL1 (extra spindle pole bodies like 1, separase)
- ACAT2 (acetyl-CoA acetyltransferase 2)
- PRDX1 (peroxiredoxin 1)
- NCAPG (non-SMC condensin I complex subunit G)
- H2AX (H2A.X variant histone)
- SERPING1 (serpin family G member 1)
- KPNA2 (karyopherin subunit alpha 2)
- ASF1B (anti-silencing function 1B histone chaperone)
- SHCBP1 (SHC binding and spindle associated 1)
- FSTL1 (follistatin like 1)
- ARHGDIB (Rho GDP dissociation inhibitor beta)
- KIF20A (kinesin family member 20A)
- DLGAP5 (DLG associated protein 5)
- EPB41L2 (erythrocyte membrane protein band 4.1 like 2)
- KIF18B (kinesin family member 18B)
- KRT14 (keratin 14)
- PLOD2 (procollagen-lysine,2-oxoglutarate 5-dioxygenase 2)
- TUBG1 (tubulin gamma 1)
- ANP32E (acidic nuclear phosphoprotein 32 family member E)
- BUB1 (BUB1 mitotic checkpoint serine/threonine kinase)
- HSPA14 (heat shock protein family A (Hsp70) member 14)
- MLLT11 (MLLT11 transcription factor 7 cofactor)
- S100A4 (S100 calcium binding protein A4)
- MEGF9 (multiple EGF like domains 9)
- RRM2 (ribonucleotide reductase regulatory subunit M2)
- DEFB1 (defensin beta 1)
- RGS2 (regulator of G protein signaling 2)
- CTSZ (cathepsin Z)
- NSD2 (nuclear receptor binding SET domain protein 2)
- CCNF (cyclin F)
- CDC42 (cell division cycle 42)
- HSPA1A (heat shock protein family A (Hsp70) member 1A)
- S100A9 (S100 calcium binding protein A9)
- ACTB (actin beta)
- AURKA (aurora kinase A)
- NRGN (neurogranin)
- ADI1 (acireductone dioxygenase 1)
- ATAD2 (ATPase family AAA domain containing 2)
- SNRK (SNF related kinase)
- FEN1 (flap structure-specific endonuclease 1)
- MSRB2 (methionine sulfoxide reductase B2)
- CD99 (CD99 molecule (Xg blood group))
- NAT1 (N-acetyltransferase 1)
- PBK (PDZ binding kinase)
- SESN1 (sestrin 1)
- RGCC (regulator of cell cycle)
- SKP2 (S-phase kinase associated protein 2)
- MCM10 (minichromosome maintenance 10 replication initiation factor)
- EIF4G1 (eukaryotic translation initiation factor 4 gamma 1)
- GINS1 (GINS complex subunit 1)
- CASP7 (caspase 7)
- CCNE2 (cyclin E2)
- CENPA (centromere protein A)
- HJURP (Holliday junction recognition protein)
- TMSB15A (thymosin beta 15A)
- TUBA4A (tubulin alpha 4a)
- GCLM (glutamate-cysteine ligase modifier subunit)
- SFN (stratifin)
- FOXM1 (forkhead box M1)
- OIP5 (Opa interacting protein 5)
- CDCA3 (cell division cycle associated 3)
- SPC25 (SPC25 component of NDC80 kinetochore complex)
- TPX2 (TPX2 microtubule nucleation factor)
- GTF2E2 (general transcription factor IIE subunit 2)

Gene set: BRD-K40175214_torin-1_A375_24_h_1.11_um
